# LJP008 A549 24H-dasatinib-0.12

Organism: Homo sapiens
Source: Enrichr library LINCS L1000 Chem Pert
Set type: genes differentially expressed after treatment with a drug or compound
Resource: https://clue.io/

Up-regulated or higher (27):
ABCC3, AGR2, AQP3, AUTS2, BAMBI, BCL6, BEX1, CA12, CES1, FUCA1, FXYD3, GPX2, HK1, MAOA, MUC5B, ORAI3, PAN2, PTGS2, SELENBP1, SLC1A1, SLC2A10, SLC67A1, TFF1, TIMP3, TSKU,
TSPAN13, TST

Down-regulated or lower (19):
- ALDH1A3 (aldehyde dehydrogenase 1 family member A3)
- ANXA3 (annexin A3)
- ARHGAP29 (Rho GTPase activating protein 29)
- CCL2 (C-C motif chemokine ligand 2)
- CCN1 (cellular communication network factor 1)
- CDC42 (cell division cycle 42)
- CTNNAL1 (catenin alpha like 1)
- CXCL8 (C-X-C motif chemokine ligand 8)
- FOSL1 (FOS like 1, AP-1 transcription factor subunit)
- GLI2 (GLI family zinc finger 2)
- KLF6 (KLF transcription factor 6)
- MRPS2 (mitochondrial ribosomal protein S2)
- PRKAG2 (protein kinase AMP-activated non-catalytic subunit gamma 2)
- RBP1 (retinol binding protein 1)
- RPS5 (ribosomal protein S5)
- SERPINE1 (serpin family E member 1)
- SET (SET nuclear proto-oncogene)
- TPM1 (tropomyosin 1)
- ZNF586 (zinc finger protein 586)
